Gene list: CPC006 NCIH1694 6H-cjd-pla-49-3-40.0
Species: Homo sapiens
Database: Enrichr library LINCS L1000 Chem Pert
Set type: genes differentially expressed after treatment with a drug or compound
Resource: https://clue.io/

Up-regulated or higher (140):
- ABHD2 (abhydrolase domain containing 2, acylglycerol lipase)
- ACSL5 (acyl-CoA synthetase long chain family member 5)
- ADAMTS7 (ADAM metallopeptidase with thrombospondin type 1 motif 7)
- ADM (adrenomedullin)
- AFF1 (ALF transcription elongation factor 1)
- AFM (afamin)
- AGPAT2 (1-acylglycerol-3-phosphate O-acyltransferase 2)
- AK2 (adenylate kinase 2)
- AKAP13 (A-kinase anchoring protein 13)
- AKAP7 (A-kinase anchoring protein 7)
- AMPD2 (adenosine monophosphate deaminase 2)
- ANAPC5 (anaphase promoting complex subunit 5)
- ANK2 (ankyrin 2)
- AP3D1 (adaptor related protein complex 3 subunit delta 1)
- APEH (acylaminoacyl-peptide hydrolase)
- APMAP (adipocyte plasma membrane associated protein)
- ARAP2 (ArfGAP with RhoGAP domain, ankyrin repeat and PH domain 2)
- ARFRP1 (ARF related protein 1)
- ARHGAP25 (Rho GTPase activating protein 25)
- ARHGEF17 (Rho guanine nucleotide exchange factor 17)
- ARID4B (AT-rich interaction domain 4B)
- ASAH1 (N-acylsphingosine amidohydrolase 1)
- ASMT (acetylserotonin O-methyltransferase)
- ATAD2 (ATPase family AAA domain containing 2)
- ATG3 (autophagy related 3)
- ATP2B1 (ATPase plasma membrane Ca2+ transporting 1)
- ATXN2L (ataxin 2 like)
- B4GALT1 (beta-1,4-galactosyltransferase 1)
- BARD1 (BRCA1 associated RING domain 1)
- BBIP1 (BBSome interacting protein 1)
- BNIP3 (BCL2 interacting protein 3)
- BRF2 (BRF2 general transcription factor IIIB subunit)
- BUB1 (BUB1 mitotic checkpoint serine/threonine kinase)
- CCDC92 (coiled-coil domain containing 92)
- CCHCR1 (coiled-coil alpha-helical rod protein 1)
- CCL19 (C-C motif chemokine ligand 19)
- CCZ1 (CCZ1 vacuolar protein trafficking and biogenesis associated)
- CD86 (CD86 molecule)
- CDC14B (cell division cycle 14B)
- CDK18 (cyclin dependent kinase 18)
- CDK6 (cyclin dependent kinase 6)
- CENPM (centromere protein M)
- CENPN (centromere protein N)
- CEP135 (centrosomal protein 135)
- CERS4 (ceramide synthase 4)
- CHCHD7 (coiled-coil-helix-coiled-coil-helix domain containing 7)
- CHD3 (chromodomain helicase DNA binding protein 3)
- CHKB (choline kinase beta)
- CLEC7A (C-type lectin domain containing 7A)
- CLN5 (CLN5 lysosomal BMP synthase)
- CLN8 (CLN8 transmembrane ER and ERGIC protein)
- CTRB2 (chymotrypsinogen B2)
- DDX31 (DEAD-box helicase 31)
- DGCR6L (DiGeorge syndrome critical region gene 6 like)
- DNASE1L1 (deoxyribonuclease 1 like 1)
- DSP (desmoplakin)
- DYRK2 (dual specificity tyrosine phosphorylation regulated kinase 2)
- EIF3M (eukaryotic translation initiation factor 3 subunit M)
- ELK4 (ETS transcription factor ELK4)
- ELOC (elongin C)
- ENPP1 (ectonucleotide pyrophosphatase/phosphodiesterase 1)
- ENTPD4 (ectonucleoside triphosphate diphosphohydrolase 4)
- EPS8 (EGFR pathway substrate 8, signaling adaptor)
- EPS8L1 (EPS8 signaling adaptor L1)
- ERAP1 (endoplasmic reticulum aminopeptidase 1)
- FAM149B1 (family with sequence similarity 149 member B1)
- FBXW10B (F-box and WD repeat domain containing 10B)
- FTH1P5 (ferritin heavy chain 1 pseudogene 5)
- FTSJ1 (FtsJ RNA 2'-O-methyltransferase 1)
- GFAP (glial fibrillary acidic protein)
- GINS1 (GINS complex subunit 1)
- GNAI3 (G protein subunit alpha i3)
- GNG5 (G protein subunit gamma 5)
- GNL3L (G protein nucleolar 3 like)
- GOLGA1 (golgin A1)
- GOLGA3 (golgin A3)
- GOLPH3 (golgi phosphoprotein 3)
- GORASP2 (golgi reassembly stacking protein 2)
- HDC (histidine decarboxylase)
- HLA-DRA (major histocompatibility complex, class II, DR alpha)
- HSPA13 (heat shock protein family A (Hsp70) member 13)
- HTR3A (5-hydroxytryptamine receptor 3A)
- HTT (huntingtin)
- IFNA2 (interferon alpha 2)
- IGF2R (insulin like growth factor 2 receptor)
- INHBE (inhibin subunit beta E)
- ITGB3 (integrin subunit beta 3)
- ITGB5 (integrin subunit beta 5)
- ITGB6 (integrin subunit beta 6)
- KRT31 (keratin 31)
- KRT5 (keratin 5)
- LAMA4 (laminin subunit alpha 4)
- LAPTM5 (lysosomal protein transmembrane 5)
- LOC100505960
- MOCS2 (molybdenum cofactor synthesis 2)
- MRPL24 (mitochondrial ribosomal protein L24)
- MTMR7 (myotubularin related protein 7)
- NPBWR2 (neuropeptides B and W receptor 2)
- NPEPL1 (aminopeptidase like 1)
- NR2F6 (nuclear receptor subfamily 2 group F member 6)
- OGG1 (8-oxoguanine DNA glycosylase)
- OR2W1 (olfactory receptor family 2 subfamily W member 1)
- PDE4DIP (phosphodiesterase 4D interacting protein)
- PDGFRL (platelet derived growth factor receptor like)
- PDIA6 (protein disulfide isomerase family A member 6)
- PLP2 (proteolipid protein 2)
- PMP22 (peripheral myelin protein 22)
- PNLIPRP2 (pancreatic lipase related protein 2 (gene/pseudogene))
- PRAME (PRAME nuclear receptor transcriptional regulator)
- PTPN22 (protein tyrosine phosphatase non-receptor type 22)
- RARB (retinoic acid receptor beta)
- RASGRF1 (Ras protein specific guanine nucleotide releasing factor 1)
- RBM6 (RNA binding motif protein 6)
- REEP4 (receptor accessory protein 4)
- RPA1 (replication protein A1)
- RREB1 (ras responsive element binding protein 1)
- SKA1 (spindle and kinetochore associated complex subunit 1)
- SLC66A2 (solute carrier family 66 member 2)
- SZRD1 (SUZ RNA binding domain containing 1)
- TG (thyroglobulin)
- TMED10 (transmembrane p24 trafficking protein 10)
- TMEM230 (transmembrane protein 230)
- TNFRSF25 (TNF receptor superfamily member 25)
- TRAM2 (translocation associated membrane protein 2)
- WNT7A (Wnt family member 7A)
- WSB2 (WD repeat and SOCS box containing 2)
- XPNPEP2 (X-prolyl aminopeptidase 2)
- ZNF132 (zinc finger protein 132)
- ZNF783 (zinc finger protein 783)
- ZNF787 (zinc finger protein 787)
- ZNF79 (zinc finger protein 79)
- ZNHIT2 (zinc finger HIT-type containing 2)
- ZNHIT3 (zinc finger HIT-type containing 3)
- ZNHIT6 (zinc finger HIT-type containing 6)
- ZNRF4 (zinc and ring finger 4)
- ZRSR2 (zinc finger CCCH-type, RNA binding motif and serine/arginine rich 2)
- ZSCAN12 (zinc finger and SCAN domain containing 12)
- ZSCAN16 (zinc finger and SCAN domain containing 16)
- ZYX (zyxin)
- ZZEF1 (zinc finger ZZ-type and EF-hand domain containing 1)

Down-regulated or lower (100):
- ABHD17A (abhydrolase domain containing 17A, depalmitoylase)
- ACO2 (aconitase 2)
- ADAM22 (ADAM metallopeptidase domain 22)
- AJAP1 (adherens junctions associated protein 1)
- AKIRIN2-AS1
- ALX3 (ALX homeobox 3)
- ANKRA2 (ankyrin repeat family A member 2)
- AOAH (acyloxyacyl hydrolase)
- AP3S2 (adaptor related protein complex 3 subunit sigma 2)
- APBA1 (amyloid beta precursor protein binding family A member 1)
- APBB2 (amyloid beta precursor protein binding family B member 2)
- ARFGAP1 (ARF GTPase activating protein 1)
- ARIH1 (ariadne RBR E3 ubiquitin protein ligase 1)
- ASPH (aspartate beta-hydroxylase)
- ASS1 (argininosuccinate synthase 1)
- ATP5F1D (ATP synthase F1 subunit delta)
- BAD (BCL2 associated agonist of cell death)
- BGN (biglycan)
- BMP10 (bone morphogenetic protein 10)
- BTD (biotinidase)
- C1orf35 (chromosome 1 open reading frame 35)
- C3 (complement C3)
- CADM4 (cell adhesion molecule 4)
- CALM1 (calmodulin 1)
- CASP6 (caspase 6)
- CCNC (cyclin C)
- CCNH (cyclin H)
- CDC23 (cell division cycle 23)
- CDK13 (cyclin dependent kinase 13)
- CDK9 (cyclin dependent kinase 9)
- CHST2 (carbohydrate sulfotransferase 2)
- CHST3 (carbohydrate sulfotransferase 3)
- CLDN15 (claudin 15)
- COL4A3 (collagen type IV alpha 3 chain)
- CPN2 (carboxypeptidase N subunit 2)
- CRCT1 (cysteine rich C-terminal 1)
- CTF1 (cardiotrophin 1)
- CTNND1 (catenin delta 1)
- CTSD (cathepsin D)
- CYP4A11 (cytochrome P450 family 4 subfamily A member 11)
- CYP51A1 (cytochrome P450 family 51 subfamily A member 1)
- DDB2 (damage specific DNA binding protein 2)
- DFFB (DNA fragmentation factor subunit beta)
- DHDDS (dehydrodolichyl diphosphate synthase subunit)
- DHTKD1 (dehydrogenase E1 and transketolase domain containing 1)
- DMWD (DM1 locus, WD repeat containing)
- DUT (deoxyuridine triphosphatase)
- EIF4EBP1 (eukaryotic translation initiation factor 4E binding protein 1)
- ELAVL1 (ELAV like RNA binding protein 1)
- EPOR (erythropoietin receptor)
- ERBB2 (erb-b2 receptor tyrosine kinase 2)
- EVL (Enah/Vasp-like)
- EXOG (exo/endonuclease G)
- FBN1 (fibrillin 1)
- FCER1G (Fc epsilon receptor Ig)
- FGA (fibrinogen alpha chain)
- FGFR4 (fibroblast growth factor receptor 4)
- FUS (FUS DNA/RNA binding protein)
- GATA2 (GATA binding protein 2)
- GNAI2 (G protein subunit alpha i2)
- GNRHR (gonadotropin releasing hormone receptor)
- GRB10 (growth factor receptor bound protein 10)
- GRIA4 (glutamate ionotropic receptor AMPA type subunit 4)
- GRIN1 (glutamate ionotropic receptor NMDA type subunit 1)
- GTF3C2 (general transcription factor IIIC subunit 2)
- GTPBP1 (GTP binding protein 1)
- HERC2P3 (HERC2 pseudogene 3)
- IKBKB (inhibitor of nuclear factor kappa B kinase subunit beta)
- INO80B (INO80 complex subunit B)
- IPO7 (importin 7)
- ITGB4 (integrin subunit beta 4)
- JADE2 (jade family PHD finger 2)
- KCND2 (potassium voltage-gated channel subfamily D member 2)
- KEAP1 (kelch like ECH associated protein 1)
- KLHL21 (kelch like family member 21)
- KYAT3 (kynurenine aminotransferase 3)
- LDHC (lactate dehydrogenase C)
- LRP10 (LDL receptor related protein 10)
- MICALL1 (MICAL like 1)
- MPP3 (MAGUK p55 scaffold protein 3)
- NRG1 (neuregulin 1)
- OSBPL7 (oxysterol binding protein like 7)
- PARP1 (poly(ADP-ribose) polymerase 1)
- PPIE (peptidylprolyl isomerase E)
- RAI14 (retinoic acid induced 14)
- RELB (RELB proto-oncogene, NF-kB subunit)
- RFC5 (replication factor C subunit 5)
- RHO (rhodopsin)
- SINHCAF (SIN3-HDAC complex associated factor)
- SYTL2 (synaptotagmin like 2)
- TCF21 (transcription factor 21)
- TCF3 (transcription factor 3)
- TCL6 (T cell leukemia/lymphoma 6)
- TP53BP2 (tumor protein p53 binding protein 2)
- TSPAN4 (tetraspanin 4)
- ZBTB38 (zinc finger and BTB domain containing 38)
- ZMIZ1 (zinc finger MIZ-type containing 1)
- ZNF821 (zinc finger protein 821)
- ZNF83 (zinc finger protein 83)
- ZNF862 (zinc finger protein 862)
